MAPK8 knockdown 96h HA1E
Homo sapiens, Enrichr library L1000 Kinase and GPCR Perturbations

Set type: genes differentially expressed after knockdown, knockout, mutation or overexpression of the named gene
Resource: https://clue.io/

Up-regulated or higher (300):
ACP1, ACVR1B, ADAM7, ADAMTSL2, ADGRD2, ADRA1B, AIRE, AKAP1, AKAP17A, ALLC, AMPD3, ANKRD12, ANKS1B, APC2, AQR, ARHGEF11, ARPIN, ASIC3, ASMTL-AS1, ATF6, ATP9B, ATXN2L, AVL9, AVP, B4GALT6,
B9D2, BOK, BRCA1, BRD4, BRD7P3, BRMS1, BTN2A3P, BTRC, C13ORF41, C1orf159, CADPS, CALY, CCDC93, CCL27, CDADC1, CDK13, CDK5R1, CDKN2B, CEACAM6, CEP162, CEP72, CFAP44, CHRNA1, CLDN11, CLEC16A,
CLEC4M, CLK3, CLUH, CNNM1, CNNM2, COL19A1, COLEC11, COLQ, CORO7, COX10, CRX, CRYBB3, CT62, CUL4A, CYP2R1, DCAF15, DDX23, DHX34, DIAPH2-AS1, DIAPH3, DLX4, DOC2B, DOCK5, DPF1, DRD4,
DTNA, DVL3, DYRK1A, EFNA2, EIF5A2, ELK1, EML3, ENTPD5, EP400, EPN3, ETFA, FAM204A, FARP2, FBXL8, FFAR3, FLJ20712, FOXD3, FOXN1, FOXO4, FSTL4, FUBP1, FUT6, GAN, GCG, GCM1,
GIPR, GK3, GLUD2, GNAT1, GNAT3, GOLGA5, GOLGA8G, GPR135, GPR31, GRIN1, GRTP1, GTF3C2, H2BC10, HAND2, HBEGF, HCG9, HCN2, HECTD4, HEXA-AS1, HS3ST3B1, HYAL4, HYDIN, IDH3A, IGFALS, IGH,
IKBKB, IKBKE, JAK3, JUNB, KAT2A, KCNC2, KCNC4, KCNJ14, KHDC4, KLF17P1, KLHL11, KLK14, KNL1, KPTN, KRT19P2, KRTAP5-9, LCN1, LFNG, LHFPL2, LHX5, LIM2, LINC03124, LOC100130741, LOC399904, LPAR4,
LRCH1, LUZP2, MADD, MAFB, MAP2K5, MAP3K20, MAPK4, MAPKBP1, MARK2, MCM4, MGAT5, MLL4, MLLT10, MTHFD2L, MTNR1A, MVB12B, MYBBP1A, MYF5, MYL10, MYO7A, MYO7B, MYOG, NACA, NADK, NCOA3,
NCOR1, NCOR2, NEU2, NEUROG2, NEUROG3, NFKB2, NOX3, NPFF, NR1I2, NR2F6, NR5A1, NRF1, NSMAF, NTN3, NUP160, OGFR, OPRL1, OR3A2, OTUD7B, OTULINL, P2RX2, PDE8A, PDHA1, PGP, PHF8,
PLD1, PLEKHH3, PLPBP, PNLIP, PNPLA6, POLG, POLRMT, POU6F1, PPAN, PPP2CB, PPY2P, PRDM13, PRDM8, PRKAR1B, PSTPIP1, PTAFR, PTPN21, PTPRJ, PUS1, PYGO1, RALBP1, RBKS, RBM10, RBM19, RBMXL2,
RHEB, RIC8B, RNF40, RNF8, ROBO4, RPL37, RPLP0, RPS6, RRP8, RUNX2, RXFP3, SAA3P, SACK1E, SAFB, SCAPER, SEC31B, SERGEF, SERPINB3, SERPINB4, SIGLEC8, SLC12A3, SLC24A1, SLC25A42, SLC2A4, SLC4A5,
SLC6A2, SMIM8, SNRNP200, SOCS3, SPI1, SRC, ST3GAL4, STAU1, STEAP1, STX6, SUGP1, SUV39H2, SYNJ2, TACR1, TAF6L, TBC1D29P, TBC1D2B, TBX10, TEX11, THRA, TIMELESS, TIMM17B, TMEM94, TNIP3, TNK2,
TP53AIP1, TRAV8-3, TREM1, TRGV5, TRIM15, TRPM8, TSGA10, TUBAL3, TYRO3, UBXN8, UCN, UGT2A3, UNC93A, USP15, USP21, UXT, WAC, WSCD2, ZBTB40, ZBTB7B, ZC3H12A, ZC3H14, ZMYND10, ZNF609, ZZEF1

Down-regulated or lower (300):
ABCB11, ABHD10, ABRAXAS2, ACR, ADAM2, ADAMTSL4, ADCYAP1R1, ALAS1, ANXA2P3, AOC3, APBB1, APCS, APOC4, AQP6, ARL4D, ARPC2, ASB1, ASB7, AURKC, B4GALT2, BCL9, BFSP2, BIRC5, BMPR2, BNIP1,
BTBD7, BTG4, BTN2A2, C8ORF60, CA5A, CABP5, CABYR, CACNA1F, CASP8, CBLN1, CBY1, CCDC40, CCT8L2, CDC25C, CDH6, CDKL5, CELSR1, CEMP1, CENPO, CHRNB3, CHTOP, CLDN9, CNGB3, CNTNAP3B, CPN1,
CRH, CST6, CYRIB, DDAH1, DNAH2, DNAJA3, DNM1, DRD2, DRD5, DSTNP2, EDEM1, EDRF1, EEF1AKMT3, EFNA5, EFS, EI24, EID1, EIF4G3, ELAC1, ELP6, ESD, ESR1, ESRRB, ESS2, EWSR1,
EXOG, EYA3, FAM186A, FAM66D, FBXO38, FBXW11, FGF6, FLJ21369, FOXD2, FOXH1, FRMD4B, FRS3, FSCN3, GABPA, GABRG3, GAL3ST4, GCGR, GFM1, GHSR, GJB3, GPR50, GPR75, H2AP, H2BC15, HAP1,
HAUS6, HEMK1, HES2, HFE, HMGB1, HOXC5, IFNA6, ITIH4, ITPKC, KCNC3, KCND3, KCNG1, KCNK13, KCNMA1, KCNN1, KDM4D, KHSRP, KIF25, KIF25-AS1, KIR2DL1, KIR2DL2, KIR3DX1, KLHL20, KLHL22, KRT38,
KRT83, KRT85, LARGE1, LIMK1, LIMS3, LMTK2, LOC100131298, LOC100294145, LRAT, LSAMP, MAPK1IP1L, MAPK8, MATN1, MBD5, MBL1P, MED8, MIA2, MMP26, MRAS, MRPS15, MSN, MSX2, MTMR3, MUC8, NAA80,
NAG18, NAGA, NCKIPSD, NDUFA9, NECTIN1, NF2, NFIC, NHLH1, NLRP1, NPAT, NPY6RP, NRG2, NRXN3, NSD1, NUFIP1, NUP50, OCM2, ODAD2, ONECUT1, OR52A1, OR7A17, OS9, OSBPL10, PART1, PBX2,
PCDHGC3, PDE11A, PDE12, PFDN6, PFN1, PGR, PGRMC1, PHC3, PIAS2, PIK3R4, PISD, PKD2L1, PKLR, PLAC4, PLCB2, PLEKHF1, PLK4, PMM1, POFUT2, POLH, POLL, POLR2C, POLR3K, PPARA, PPARD,
PPP2R1B, PRAMEF11, PRAMEF12, PREX2, PRKACG, PRMT8, PRODH2, PSMD2, PTPN18, QPCTL, QRICH1, R3HDM1, RAB30, RASSF8, RBMS2, RBPJL, RGS12, RIF1, RIPPLY3, RNASEH2B, RNPEPL1, RPL30, RPL35A, RPS27, RPS4Y1,
RPUSD2, SCGB2A1, SCIN, SCN2B, SCN7A, SEC24D, SH2D3C, SHOX, SIRT1, SLC14A2, SLC17A9, SLC39A9, SMIM14, SMO, SNRK, SNTB2, SOX1, SOX5, SPACA1, SSTR1, STAM2, STK38, STXBP6, SUMO1, SUZ12,
TAAR5, TASOR, TBX6, TBXT, TCP10L, TCP11, TEX28, TFIP11, THAP7, THOC5, TMCO6, TMED7, TMEM186, TNXB, TOP3A, TRBV10-2, TRPC7, TTC12, TUBA8, TUBGCP2, TXNRD2, USH1C, VAMP5, VPS28, VSX1,
WNT5A, WNT8B, WRNIP1, WWP2, YIPF4, YY2, ZBTB6, ZFYVE9, ZKSCAN3, ZKSCAN7, ZNF174, ZNF280B, ZNF287, ZNF408, ZNF419, ZNF442, ZNF492, ZNF668, ZNF764, ZNF79, ZNF821, ZNF839, ZSCAN2, ZSCAN32, ZXDC
